Organism: Mus musculus
Source: Enrichr library RNAseq Automatic GEO Signatures Mouse
Set type: genes differentially expressed between conditions of a GEO RNA-seq study

Up-regulated or higher (250):
AB124611, Abcg1, Acod1, Adam8, AI467606, Aldh3b1, Alox5, Alox5ap, Anpep, Anxa1, Aoah, Arhgap22, Arhgap25, Arhgap45, Arhgap9, Arl11, Asf1b, Atf3, Atg9b, Atp1a3, Atp2a3, Atp8b4, Rad54l, B4galt5, Basp1,
BC037034, Bcl3, Birc5, Bst1, Btk, Bub1, C1ra, C1s1, C3, C3ar1, C4b, C5ar1, Ca13, Capg, Card9, Ccl2, Ccl3, Ccl4, Ccl6, Ccl9, Ccnb1, Ccnf, Ccsap, Cd14, Cd300lb,
Cd300ld, Cd300lf, Cd37, Cd44, Cd52, Cd53, Cd68, Cd84, Cdc25b, Cdca3, Cdca7l, Cdca8, Cdk18, Cdt1, Ceacam1, Cfb, Cfp, Chaf1b, Clca3a1, Clca3a2, Clec12a, Clec4a1, Clec4a2, Clec4d, Clec4e,
Clec5a, Cndp2, Coro1a, Coro2a, Cotl1, Cp, Csf2ra, Csf2rb, Csf2rb2, Cstb, Ctla2b, Ctsc, Cxcl14, Cxcl2, Cxcl5, Cyth4, Def6, Dok2, Dok3, Dpep2, Dram1, E2f2, E2f8, Lbp, Emilin2,
Esyt1, Ets2, Evi2a, Fabp4, Fabp5, Fam241a, Fermt3, Fes, Fpr1, Galnt6, Gla, Glipr1, Gm28438, Gmnn, Gpnmb, Gpr137b, Gusb, H2-D1, H2-Q4, Hck, Hcls1, Hk3, Hmga1, Icam1, Igfbp5,
Il2rg, Incenp, Irak3, Itgam, Itgb2, Jun, Junb, Kcnab2, Kcnn4, Kifc1, Knstrn, L1cam, Lair1, Lars2, Lcp2, Lgals3, Lig1, Lilrb4a, Lilrb4b, Lmo2, Lpxn, Lrp8, Lrrc25, Lss, Ly9,
Lyz2, Mafb, Marco, Mcm10, Mcm3, Mcm5, Mcoln2, Metrnl, Mfsd12, Milr1, Mki67, Mmp12, Ms4a4d, Ms4a6d, Msr1, Mvd, Myo1g, Nceh1, Ncf1, Ncf2, Ncf4, Nfasc, Nfkbia, Nrros, Nxpe5,
Pamr1, Parvg, Pclaf, Pde1b, Pgd, Phf19, Pik3r5, Pilra, Pim1, Pira2, Pirb, Pla2g7, Plau, Plaur, Prss46, Psd4, Pstpip1, Ptger2, Ptpn6, Ptpn7, Pycard, Rab7b, Rac2, Rgs1, Rgs14,
Rilpl2, Rnf128, Rnf149, Rrm2, Sbno2, Scarb1, Selp, Selplg, Sema6b, Serpina3h, Serpina3n, Sfxn5, Spp1, Sh2d3c, Sh3bgrl2, Slc11a1, Slc13a3, Slc15a3, Gda, Slc2a6, Slc6a12, Lat2, Slco4a1, Slfn2, Snx20,
Socs3, Spdl1, Spi1, Stap1, Steap4, Stra6l, Tacc3, Tbxas1, Tes, Timeless, Tmem171, Tnf, Tnfaip2, Tnip3, Top2a, Lcp1, Trib1, Trpv2, Ubash3b, Uhrf1, Vav1, Vcam1, Rad51, Xylt2, Zc3h12a

Down-regulated or lower (250):
Masp1, Chrm2, Fstl1, Clip4, Matn4, Mylk3, Mfap2, Kcnt2, Slc12a2, Kcnh2, Cacna1g, Cilp, Asb2, Nhsl2, Spock2, Dpp4, Dapk2, Cpe, Hspb7, Angpt2, Ryr2, Zbed6, Usp13, Ar, Dlk1,
Entrep1, Fgfr3, Gpc1, Adcy5, Strbp, Gpc4, Tek, Nexn, Parm1, Smtn, Ttn, Gja1, Fzd9, Slco2b1, Nrep, Pard6b, Jam2, Tnc, Gpr153, Stk26, Adamtsl2, Tro, Foxo6, Ltbp1, Ntrk2,
Scg2, Hopx, Ncam1, Myh2, Bhlhb9, Itga8, Abtb2, Aard, Gli2, Rbm24, Pcolce2, Arrdc3, Cpz, Lrp2, Bche, Mylk2, Cadm4, Slc24a4, Myo18b, Wdr44, Rhpn2, Ucma, Nr4a1, Cxxc5, Ccnd2,
Maged2, Arhgap44, Sema7a, Fgl2, Angptl7, St3gal5, Npnt, Ptprg, Tnni3k, Kdm5b, Stc1, Slc4a4, Fbln5, Gja5, Slc38a5, Atp1a2, Rasl12, Fhod3, Strip2, Cav1, P3h2, Adcy1, Perp, Zfp185, Drp2,
Tmem158, Ckmt1, Fam171b, Slc7a5, Synpo2l, Gulp1, Adra1a, Pcsk6, Stc2, Adprhl1, Gjc1, Actn2, Gpc3, Dmd, Myoc, Klhl23, Nrap, P2ry13, Cbs, Cd300a, Shisa2, Ctnnal1, Spats2l, Sfrp2, Kcng2,
Rasl11b, Vstm4, Elavl2, Cyp27a1, Sphkap, Gria1, Krt7, Spta1, Nebl, Syde2, Sncaip, Itga3, Gpr34, Hcn1, Pik3r3, Ecrg4, Cybrd1, Col15a1, Csdc2, Lmod2, Ano5, Fgfr2, Pi15, Cxadr, Upk1b,
Hjv, Prnp, Hlf, Pcsk5, Ppp1r3a, Fras1, Fsd2, Ephx2, Ckmt2, Adgrb2, Gpm6a, Ptger3, Trim72, Smtnl2, Col9a2, Hey1, Slc40a1, Sox6, Colgalt2, Aox1, Meox1, Tmem108, Epha4, Fgf1, Pclo,
Frem2, Msrb3, Rgs6, Srl, Trim63, Aoc3, Myom1, Trabd2b, Zbtb20, Ppp1r14c, Cd28, Slc25a34, Ankrd1, Col13a1, Clmn, Ace, Sytl2, F2r, Limch1, Mybpc3, Prkaa2, Pmepa1, Zfp423, Bace2, Epor,
Trdn, Eln, Gria3, Ano4, Ldb3, Cap2, Robo2, Gnai1, Cavin2, Frem3, Tspan18, Sv2a, Lmo7, Myo6, Gpm6b, Aspn, Obscn, Cdh3, Arhgef19, Myh6, Ypel2, Rcor2, Cthrc1, Pgm5, Col4a3,
Plxdc2, Col4a4, Myoz2, Cacnb2, Ebf2, Npr1, Enah, Bnc1, Ebf1, Dner, 1810010H24Rik, Pygm, Akap6, Ephb3, Ank3, Sulf2, Me3, Astn2, Pam, Msx1, Casq2, Slc16a1, Fam174b, Atp2a2, Cacna2d2

Gene set: Lncrna Cfast Knockdown Fibroblasts GSE161389 1
Study: GSE161389
